Fenofibrate-430 mg/kg in Corn Oil-Rat-Skeletal muscle-5d
Rattus norvegicus, Enrichr library DrugMatrix

Set type: genes differentially expressed in rat or human cells and tissues after a compound
Resource: https://ntp.niehs.nih.gov/drugmatrix/

Up-regulated or higher (274):
Psmb7 Hsf1 Pts Fasn Fabp4 Usp2 Fads1 Tmem109 Abcf2 Pde4dip Rpl23 Psme1 Fyttd1 Puf60 Atg101 Hnrnpm Gabarap Golga4 Rpsa Cops6 Camk2b Rufy1 Tcp1 Clic5 Hmga2
Ifrd1 Lsp1 Xdh Commd9 Rpl29 Mybpc2 Nap1l1 Commd8 Cdo1 Trim63 Mtdh Slc30a9 Decr1 Rps3a Sh2b1 Pabir1 Sephs2 Rnf7 Rps10 Cpt1b Ttn Acat1 Sult1a1 Anpep Ldb3
Ppp3ca Bcap31 Rpl10 Pnpla2 Adhfe1 Pttg1ip Rpl12 Lamp1 Kmt2b Mypn Rai14 Akt2 C1qa Egln1 Gpcpd1 Klhl5 Postn Fbxo9 Kgd4 Cacna1s Mgmt Myl11 Glod5 Rnase4 Tmpo
Ube2b Tpt1 Eif4ebp1 Timp2 Cxxc5 Selenow Obscn Pdlim3 Dhrs7c Bin1 Kpna3 Rps6 Mustn1 Npm1 Ryr1 Rpl32 Prkar2a Dgat2 Nudt3 Smyd2 Tpm1 Odc1 Ivd Tmem38b Fcna
Acsl4 Psmc2 Pyroxd2 Hikeshi Pgm1 Rarres2 RGD1561181 Eif2s1 Capn3 Prkaa2 Cacnb1 Slc37a4 Vdac3 Phlda3 C2 Ibsp Fkbp5 Plpp7 Ifrd2 Pgk1 Vdac2 Rrp1 Cox6a2 Gpx3 Rps11
Glul Coq10a Snrpel1 Per1 Zfand6 Psma6 Cox18 Ampd1 Popdc2 Rpl39 Psmd4 Fxr2 Scn1b Mrfap1 Aoc3 Calm3 Nlgn2 Cul3 Lsm12 Zc3h15-ps3 Klf9 Tprg1l Bag2 Rere Pecr
Eif5 Kifap3 LOC100125365 Rpl10a Exosc5 Rps20 Ube2l3 Adora3 Zfp598 Mylk2 Cd1d1 Cldnd1 Rack1 Macrod1 Scarb1 Actn3 Mag Ciao2b Mfap5 Bag6 Fam53a Nedd4 Cops4 Lyve1 Rps15
C1qc Psma4 Phospho1 Tm9sf2 Fgl2 Ppp1r1a Anxa1 Pacsin3 Eif5b-ps1 Rnf10 Chtop Tmem41a Exoc3l4 Pmpca Bckdk Churc1 Cacna2d1 Wbp2 Jtb Ddx1 Optn Btbd1 Macir Nr1d2 Cbfb
Msrb1 Ccdc80 Ran Scd2 Psmc1 Rpp14 Ppp1r3c Rps19 Ppm1a Casq1 Pitrm1 Iftap Hdip1 Ltn1 Ckm Prps1 Capn7 Tmod4 Tmem256 Ankrd9 Ctbp1 Anp32e Rps17 Acsl1 C1qb
Pfkm Mmp2 Nomo1 Smad5 Tst Ltap1 Eif4e Mrps35 Gdi2 Sncg Ptpn11 Araf Ppp1cb Cyb5a Gda Wdr18 Pop5 Cert1 Amfr Sgcb Eef1b2 Txn1 Bhlhe41 Tnni2 Actr10
Fam76a Tbca Lgals3 Chst10 Stbd1 Apoe Pacc1 Ybx3 Slc25a30 Snx33 Rps8 Btf3 Selenof Ptp4a3 Sdf4 Mybph Echs1 Serbp1 Tjap1 Sert1 Mgst1 Hspb8 Vim Zfp36l2

Down-regulated or lower (326):
Atp5f1c, Acadvl, Wsb2, Acadl, Hmgn3, Cept1, Mfn2, Ptcd3, Arid2, Prdx1, Col4a5, Ccng1, Eef1g, Acyp1, Acadm, Cd36, LOC685883, Ywhag, Tubb4b, Stard7, Tppp3, Crat, Dlat, Rrad, Col4a1,
Coq3, Mrps16, Ltbp4, Rtn2, Slc4a1ap, Mdh1, Klhl41, Fh, Plcg1, Rpl6, Cdkn1c, Mtmr2, Epn2, Hopx, Bpgm, Sparcl1, Ube2g2, Mims1, Abcb6, Ube2f, Tmed10, Dmac1, Raly, Mdh2, G0s2,
Tomm22, Lmcd1, Atp5mc1, Depp1, Atp1a3, Pdrg1, Ugp2, Nup155, Iqsec2, Ndufb11, Sdhb, Sod1, Ttc19, Emc10, G3bp2, Idh3g, Fitm1, Sdhd, Ahdc1, Retreg1, Arl8b, Ldha, Acss2, Tmem50b, Myh11,
Dynlt3, Ola1, Slc25a36, Mrpl14, Pdk4, Itga7, Ndufb8, Atp5mf, Flna, Bola3, Pole4, Ndufb5, Gbe1, Hadh, Slc25a20, Thbs4, Cops9, Ndufs7, Hspa8, C20h6orf136, Chordc1, Plec, LOC690109, Ube2g1, Podxl,
Ca3, Bnip1, Obscn, Calm2, Bzw1, Timm17a, Cryab, Tjp1, Smpd1, Cox7b, Tmem65, Nnt, Myog, Acta2, Alas2, Ntmt1, Mcrip2, Myadm, Hspb3, Hacd1, Smtnl2, Coa5, Bmal1, Rab11fip5, Card19,
Trak1, Oxa1l, Timm23, Ndufs2, Nap1l4, Tubb5, Uqcrh, Rgs5, Ubqln4, Poglut3, Sparc, Mpc1, Slc25a25, Dnajc15, Cep85, Fth1, Etfb, Fos, Stmp1, Zfx, Cope, Ciapin1, Chchd3, Ppif, Marcks,
Plpp3, Dhrs11, Cav3, Timm10, Tnks2, Septin4, Eif2s2, Sod2, Lmod2, Eef2k, Txnip, Mrps12, Fbxw5, Prdx2, Tle5, Vegfb, Rtl8a, Suclg1, Hspb6, Schip1, Atp5mc3, Uqcrc2, Slc25a3, Wls, Sub1,
Mrpl16, Cdip1, Rnasek, Tor3a, Thap4, Cav1, Cycs, Tmem14c, Ap1s2, Myl3, Cpa1, Cavin2, Uqcc1, Tgm2, Cox14, Ndufs6, Fhl1, Hhatl, Stac3, Timm8a1, Mtx2, Akr1b1, Apoo, Rmnd5a, Snw1,
Pcbp1, Fam89b, Hrc, Sar1b, Ndufa3, Tnfsf12, Zfp541, Hbs1l, Lrpprc, Immt, Pank4, Acads, Dnajb6, Trim72, Bckdhb, Micos10, Cox10, Ndufa5, Asb8, Atp5po, Trim35, Plekhb2, Coq7, Ucp3, Vegfa,
Atp5f1a, Col1a1, Hadhb, Alkbh3, Mavs, Ldhb, Sumo3, Atp1b1, Stmn1, Alas1, Prph, Ndufv2, Snx5, Cox5a, Aifm1, Mybpc1, Tcf4, Csrp3, Mknk1, Rraga, Mrpl27, Pccb, Gyg1, Laptm4b, Dyrk2,
Nrep, Zmat2, Rangrf, Plekhb1, Atp5pb, Abra, Six1, Tspan3, Mrpl45, Pdlim1, Eln, Igfbp5, Me3, Idh3a, Lgals1, Myot, Rnpep, Rexo4, Mrpl41, Tmem38a, Slc25a4, Klhl7, Acot13, Mrpl15, Mrpl17,
Lamtor2, Bzw2, Cisd1, Ndufb7, Uqcc2, Scamp4, Dis3l, Marchf6, Tfrc, Btg2, C13h1orf115, Cxcl12, Acta1, Pfkfb1, Slc38a2, Samm50, Urod, Ddit4l, Klc1, Irf2bpl, Gask1b, Agl, Dst, Ppa1, Gpc1,
Fam120a, Cs, Mgp, Cited4, Mcee, Tagln, Apln, Psmd11, Zfp36, Osbpl9, Slco2b1, Cdc42, Abca8a, Ndufb10, Actn2, Sh3bgr, Tmem126a, Luc7l2, Ubqln1, Tspan12, Snrnp27, Fuom, S100a16, Pnrc1, Cisd3,
Atp5f1d
